# CPC005 HT29 6H-purvalanol a-10.0

Organism: Homo sapiens
Source: Enrichr library LINCS L1000 Chem Pert
Set type: genes differentially expressed after treatment with a drug or compound
Resource: https://clue.io/

Up-regulated or higher (65):
ABHD6, PAX4, HUNK, KCND3, ATF4, IRS4, ADCK2, SHTN1, BRD3OS, NR2E3, PGRMC1, CDX1, PMP22, NPAS2, ARHGEF15, OGT, CDC45, BCAS3, LILRA2, GPC4, CEP76, PTGES, ZNF10, POU3F2, BCL10,
VAV3, CCR1, ANK2, CCKAR, KNG1, ITGA2, INHBE, PIGF, CCND3, AKTIP, NPM3, BCKDK, HUS1, ZNF862, TOX4, PTMA, LMX1B, PGGT1B, ATOSB, PTPRC, ATXN10, DDIT4, ITGB6, ZNF83, PLCE1,
TBC1D1, NPM1, APMAP, CPD, CHMP4A, FGA, NR4A2, TAF6, FBXO38, ITCH, RTN3, DNAJC24, IGFBP1, ADH5, PSMC6

Down-regulated or lower (58):
- SGF29 (SAGA complex associated factor 29)
- CLN5 (CLN5 lysosomal BMP synthase)
- TIAM1 (TIAM Rac1 associated GEF 1)
- PSME2 (proteasome activator subunit 2)
- BAMBI (BMP and activin membrane bound inhibitor)
- PLXND1 (plexin D1)
- GPATCH3 (G-patch domain containing 3)
- ACOT7 (acyl-CoA thioesterase 7)
- FXR2 (FMR1 autosomal homolog 2)
- ATP6V1D (ATPase H+ transporting V1 subunit D)
- CMPK1 (cytidine/uridine monophosphate kinase 1)
- SQSTM1 (sequestosome 1)
- AURKA (aurora kinase A)
- FOXO4 (forkhead box O4)
- NRAS (NRAS proto-oncogene, GTPase)
- NTRK2 (neurotrophic receptor tyrosine kinase 2)
- ICAM3 (intercellular adhesion molecule 3)
- CHIC2 (cysteine rich hydrophobic domain 2)
- TFDP1 (transcription factor Dp-1)
- RPN1 (ribophorin I)
- HGF (hepatocyte growth factor)
- ACOT13 (acyl-CoA thioesterase 13)
- FST (follistatin)
- ABCD3 (ATP binding cassette subfamily D member 3)
- BMP7 (bone morphogenetic protein 7)
- ACTB (actin beta)
- ADK (adenosine kinase)
- HNRNPH2 (heterogeneous nuclear ribonucleoprotein H2)
- BTN3A1 (butyrophilin subfamily 3 member A1)
- RPS6KA1 (ribosomal protein S6 kinase A1)
- PRUNE1 (prune exopolyphosphatase 1)
- HROB (homologous recombination factor with OB-fold)
- NUP133 (nucleoporin 133)
- BLMH (bleomycin hydrolase)
- CD86 (CD86 molecule)
- ITPK1 (inositol-tetrakisphosphate 1-kinase)
- CTTN (cortactin)
- OXCT1 (3-oxoacid CoA-transferase 1)
- CD7 (CD7 molecule)
- C2CD2 (C2 calcium dependent domain containing 2)
- CCL8 (C-C motif chemokine ligand 8)
- PCM1 (pericentriolar material 1)
- TRIB3 (tribbles pseudokinase 3)
- FOXG1 (forkhead box G1)
- ADGRL4 (adhesion G protein-coupled receptor L4)
- ATP6V0A1 (ATPase H+ transporting V0 subunit a1)
- ASB1 (ankyrin repeat and SOCS box containing 1)
- IGLL1 (immunoglobulin lambda like polypeptide 1)
- TIMM17B (translocase of inner mitochondrial membrane 17B)
- SMYD3 (SET and MYND domain containing 3)
- ASB8 (ankyrin repeat and SOCS box containing 8)
- GPAA1 (glycosylphosphatidylinositol anchor attachment 1)
- ARID4B (AT-rich interaction domain 4B)
- FERMT2 (FERM domain containing kindlin 2)
- CUL9 (cullin 9)
- ELAVL1 (ELAV like RNA binding protein 1)
- CPNE3 (copine 3)
- AK2 (adenylate kinase 2)
